NIPSNAP1
Homo sapiens, CM4AI KOLF21J CRISPRi Gene Perturbation Atlas, Harmonizome

Up-regulated genes (266):
AASDH, ABCA4, ACKR1, ADAM21, ADGRG1, ADIRF, ADRB1, ADRB3, AIMP2, AJM1, AKAP14, ALKBH1, ALPK2, AMBP, AMH, AQP7, ARHGDIB, ASB15, B3GAT3, BARHL2, BBS10, BGN, BHLHA15, BNC1, BNIP5,
BTG4, C17orf78, C1orf105, C1orf35, C20orf204, C3orf80, C6orf58, C7, C7orf57, CAPNS2, CASP8, CATSPER4, CATSPERQ, CAVIN1, CCDC194, CCDC38, CCDC63, CCIN, CCN3, CD200R1L, CD8B, CD8B2, CDC16, CDC42SE2, CDH22,
CDHR4, CFAP65, CHIT1, CHRFAM7A, CLNK, CLTRN, CNTN2, COA6, CORIN, CRYBB2, CSAG3, CTXN2, CXCL1, CXCR4, DACT3, DCAF12L2, DCDC2B, DCTD, DENND2B, DERPC, DESI1, DLX3, DPEP2, DPP10, DSG1,
DSG4, DYRK1B, EBF2, EOMES, ERFL, ESPNL, ETNPPL, EVC, EXOSC3, F10, F2, FAM156A, FAM89B, FBXO47, FMO2, GADL1, GATA4, GFI1, GIPR, GNRHR, GPR22, GPR55, GPR62, GRHL3, H2AC1,
HAS1, HAX1, HELLS, HES4, HINFP, HLA-DRA, HMGCS2, HORMAD1, HRH4, HS3ST6, HSD17B14, IFI16, IFNGR2, IL16, IL17REL, IL33, IQCJ, ITGB8, JMJD4, KASH5, KCNE4, KCNK4, KCNK9, KIF12, KPNA4,
KXD1, LECT2, LHX1, LOC124905976, LPAR5, LRP10, LRRC15, LRRC63, LRRIQ3, LRRTM1, LTA, LY6G5C, MDN1, MED1, MED12L, MEIOSIN, MINDY4B, MISP3, MLANA, MMP12, MPZL1, MS4A15, MTCH2, MUC1, MYH13,
MYL12B, MYPN, NANOS2, NBPF8, NHERF4, NKPD1, NLRP14, NME8, NPIPA7, NTN3, NUP37, OR13A1, OR1M1, OR2AP1, OR2F1, OTX1, P2RY13, PABPC1L2A, PAX2, PCDHA1, PCDHA3, PCDHGB4, PCP4L1, PDF, PDZD11,
PECAM1, PERP, PHC2, PIGZ, PILRB, PITX3, PLGLB2, PLXDC2, PNLIPRP1, PNMA6F, POSTN, PPFIBP2, PRM1, PROC, PSG3, PSMG4, PTH, RABEPK, RASD2, RFX6, RGPD1, RGPD4, RIPPLY2, RNASE1, RNASE9,
RNF224, RNLS, ROPN1L, RSAD2, S100A5, S100B, SBSN, SCIN, SCLT1, SCN2A, SCPPPQ1, SDCBP, SEPTIN6, SERPINB3, SGK1, SH2D4A, SIGLEC15, SIX1, SIX3, SLA, SLC17A1, SLC25A3, SLC26A1, SMAD6, SMIM34,
SMU1, SNRPD2, SNX31, SSTR4, STAP1, STARD6, STK17B, SULT1A4, SV2C, SYNE3, TBC1D8B, TBX22, TENT5D, TEX12, TF, TLCD2, TLR8, TMEM215, TMEM238L, TMEM86A, TMEM87A, TPSB2, TRMT1L, TRPC7, TTC28,
UMOD, UNC13C, UPB1, USH1G, USP26, WDR87, WNT9B, XPOT, ZAN, ZBTB7C, ZC3H4, ZFAND4, ZNF337, ZNF671, ZPBP, ZPLD1
